# Sulfisoxazole_Hs 766T

Organism: Homo sapiens
Source: Harmonizome dataset Tahoe Therapeutics Tahoe 100M Perturbation Atlas
Set type: drug perturbation
Association: gene-drug perturbation associations by differential expression of gene following drug perturbation
Measurement: gene expression by RNA-seq

Sulfisoxazole perturbation in Hs 766T cell line (Tahoe Therapeutics)

Increased expression (100):
- MEF2A (myocyte enhancer factor 2A)
- KCNK1 (potassium two pore domain channel subfamily K member 1)
- MT2A (metallothionein 2A)
- LMO7 (LIM domain 7)
- PRRC2C (proline rich coiled-coil 2C)
- GPRC5A (G protein-coupled receptor class C group 5 member A)
- OSMR (oncostatin M receptor)
- SLK (STE20 like kinase)
- PLAT (plasminogen activator, tissue type)
- BCL2L1 (BCL2 like 1)
- RPL4 (ribosomal protein L4)
- TGM2 (transglutaminase 2)
- ITGA2 (integrin subunit alpha 2)
- B4GALT5 (beta-1,4-galactosyltransferase 5)
- ARHGAP21 (Rho GTPase activating protein 21)
- KTN1 (kinectin 1)
- PDE4D (phosphodiesterase 4D)
- B2M (beta-2-microglobulin)
- BCAR3 (BCAR3 adaptor protein, NSP family member)
- TPM3 (tropomyosin 3)
- HLA-B (major histocompatibility complex, class I, B)
- CEMIP (cell migration inducing hyaluronidase 1)
- KMT2E (lysine methyltransferase 2E (inactive))
- ITGB4 (integrin subunit beta 4)
- MYH9 (myosin heavy chain 9)
- IFI44L (interferon induced protein 44 like)
- HLA-A (major histocompatibility complex, class I, A)
- AKAP12 (A-kinase anchoring protein 12)
- NCOR2 (nuclear receptor corepressor 2)
- ABCA1 (ATP binding cassette subfamily A member 1)
- EZR (ezrin)
- YBX3 (Y-box binding protein 3)
- SERPINE2 (serpin family E member 2)
- ASPH (aspartate beta-hydroxylase)
- APLP2 (amyloid beta precursor like protein 2)
- HSP90AB1 (heat shock protein 90 alpha family class B member 1)
- PLEC (plectin)
- PARP4 (poly(ADP-ribose) polymerase family member 4)
- ETS1 (ETS proto-oncogene 1, transcription factor)
- TXNIP (thioredoxin interacting protein)
- DSPP (dentin sialophosphoprotein)
- DOCK5 (dedicator of cytokinesis 5)
- DHFR (dihydrofolate reductase)
- HSD17B2 (hydroxysteroid 17-beta dehydrogenase 2)
- IFI6 (interferon alpha inducible protein 6)
- KRT17 (keratin 17)
- RPS2 (ribosomal protein S2)
- UACA (uveal autoantigen with coiled-coil domains and ankyrin repeats)
- MACF1 (microtubule actin crosslinking factor 1)
- PPFIBP1 (PPFIB scaffold protein 1)
- SEPTIN9 (septin 9)
- BARX2 (BARX homeobox 2)
- RBM39 (RNA binding motif protein 39)
- PTPN12 (protein tyrosine phosphatase non-receptor type 12)
- HSP90AA1 (heat shock protein 90 alpha family class A member 1)
- DHRS3 (dehydrogenase/reductase 3)
- ANXA11 (annexin A11)
- IGFBP6 (insulin like growth factor binding protein 6)
- HMGN2 (high mobility group nucleosomal binding domain 2)
- KLF7 (KLF transcription factor 7)
- LUZP1 (leucine zipper protein 1)
- BNIP3L (BCL2 interacting protein 3 like)
- ANGPTL4 (angiopoietin like 4)
- IFIT2 (interferon induced protein with tetratricopeptide repeats 2)
- DDX60L (DExD/H-box 60 like)
- SRRM2 (serine/arginine repetitive matrix 2)
- RIN2 (Ras and Rab interactor 2)
- PPP1R15A (protein phosphatase 1 regulatory subunit 15A)
- ANKRD12 (ankyrin repeat domain 12)
- PDLIM1 (PDZ and LIM domain 1)
- VIM (vimentin)
- UGCG (UDP-glucose ceramide glucosyltransferase)
- ESYT2 (extended synaptotagmin 2)
- AKAP13 (A-kinase anchoring protein 13)
- FOXP1 (forkhead box P1)
- NAMPT (nicotinamide phosphoribosyltransferase)
- TNS4 (tensin 4)
- SLCO4A1 (solute carrier organic anion transporter family member 4A1)
- DCBLD2 (discoidin, CUB and LCCL domain containing 2)
- TXNRD1 (thioredoxin reductase 1)
- TMF1 (TATA element modulatory factor 1)
- IFI44 (interferon induced protein 44)
- OGA (O-GlcNAcase)
- OPTN (optineurin)
- SLC2A3 (solute carrier family 2 member 3)
- SPTBN1 (spectrin beta, non-erythrocytic 1)
- DSCAM (DS cell adhesion molecule)
- RPL26 (ribosomal protein L26)
- RPS12 (ribosomal protein S12)
- RB1CC1 (RB1 inducible coiled-coil 1)
- AOPEP (aminopeptidase O (putative))
- RPS18 (ribosomal protein S18)
- PMEPA1 (prostate transmembrane protein, androgen induced 1)
- ERO1A (endoplasmic reticulum oxidoreductase 1 alpha)
- LRRFIP1 (LRR binding FLII interacting protein 1)
- IFITM1 (interferon induced transmembrane protein 1)
- IGF2BP2 (insulin like growth factor 2 mRNA binding protein 2)
- MAP4K4 (mitogen-activated protein kinase kinase kinase kinase 4)
- ATP1B1 (ATPase Na+/K+ transporting subunit beta 1)
- AKAP9 (A-kinase anchoring protein 9)

Decreased expression (100):
- CD55 (CD55 molecule (Cromer blood group))
- GAPDH (glyceraldehyde-3-phosphate dehydrogenase)
- HSPA5 (heat shock protein family A (Hsp70) member 5)
- IL1RAPL1 (interleukin 1 receptor accessory protein like 1)
- INTS6 (integrator complex subunit 6)
- DPYD (dihydropyrimidine dehydrogenase)
- AHNAK (AHNAK nucleoprotein)
- TRIO (trio Rho guanine nucleotide exchange factor)
- SULF1 (sulfatase 1)
- ADAMTS16 (ADAM metallopeptidase with thrombospondin type 1 motif 16)
- POTEF (POTE ankyrin domain family member F)
- TPT1 (tumor protein, translationally-controlled 1)
- HSP90B1 (heat shock protein 90 beta family member 1)
- CAV1 (caveolin 1)
- S100A10 (S100 calcium binding protein A10)
- TIMP3 (TIMP metallopeptidase inhibitor 3)
- LDHA (lactate dehydrogenase A)
- HM13 (histocompatibility minor 13)
- HERC4 (HECT and RLD domain containing E3 ubiquitin protein ligase 4)
- KCNMA1 (potassium calcium-activated channel subfamily M alpha 1)
- PDLIM5 (PDZ and LIM domain 5)
- IARS1 (isoleucyl-tRNA synthetase 1)
- GNAS (GNAS complex locus)
- MORF4L2 (mortality factor 4 like 2)
- CANX (calnexin)
- NDRG1 (N-myc downstream regulated 1)
- PDIA3 (protein disulfide isomerase family A member 3)
- RPS24 (ribosomal protein S24)
- SQSTM1 (sequestosome 1)
- HIVEP3 (HIVEP zinc finger 3)
- RPS25 (ribosomal protein S25)
- ZC3HAV1 (zinc finger CCCH-type containing, antiviral 1)
- ANXA2 (annexin A2)
- STC1 (stanniocalcin 1)
- RPS23 (ribosomal protein S23)
- GNB1 (G protein subunit beta 1)
- SEC31A (SEC31 homolog A, COPII component)
- RPS13 (ribosomal protein S13)
- EIF2S2 (eukaryotic translation initiation factor 2 subunit beta)
- COPB1 (coat protein complex I subunit beta 1)
- ARFGEF2 (ARF guanine nucleotide exchange factor 2)
- PHLDB2 (pleckstrin homology like domain family B member 2)
- ALCAM (activated leukocyte cell adhesion molecule)
- FUT8 (fucosyltransferase 8)
- PLTP (phospholipid transfer protein)
- SDCBP (syndecan binding protein)
- S100A2 (S100 calcium binding protein A2)
- ARF1 (ARF GTPase 1)
- ZCCHC7 (zinc finger CCHC-type containing 7)
- UFM1 (ubiquitin fold modifier 1)
- HERPUD1 (homocysteine inducible ER protein with ubiquitin like domain 1)
- RPS21 (ribosomal protein S21)
- PGK1 (phosphoglycerate kinase 1)
- ABI3BP (ABI family member 3 binding protein)
- WASF2 (WASP family member 2)
- PPDPF (pancreatic progenitor cell differentiation and proliferation factor)
- VDAC1 (voltage dependent anion channel 1)
- CAPZA1 (capping actin protein of muscle Z-line subunit alpha 1)
- FLNB (filamin B)
- RPL11 (ribosomal protein L11)
- ACTG1 (actin gamma 1)
- RPL27A (ribosomal protein L27a)
- RPL19 (ribosomal protein L19)
- RPS29 (ribosomal protein S29)
- TTC3 (tetratricopeptide repeat domain 3)
- HSPA9 (heat shock protein family A (Hsp70) member 9)
- ARHGEF10 (Rho guanine nucleotide exchange factor 10)
- RALY (RALY heterogeneous nuclear ribonucleoprotein)
- DENND1A (DENN domain containing 1A)
- TNS3 (tensin 3)
- SEC24D (SEC24 homolog D, COPII component)
- CLIC4 (CLIC family member 4)
- EIF2S3 (eukaryotic translation initiation factor 2 subunit gamma)
- EMP1 (epithelial membrane protein 1)
- YWHAB (tyrosine 3-monooxygenase/tryptophan 5-monooxygenase activation protein beta)
- DLG1 (discs large MAGUK scaffold protein 1)
- RUNX1 (RUNX family transcription factor 1)
- CAVIN1 (caveolae associated protein 1)
- ADAMTS6 (ADAM metallopeptidase with thrombospondin type 1 motif 6)
- DNAJC3 (DnaJ heat shock protein family (Hsp40) member C3)
- ARPC5 (actin related protein 2/3 complex subunit 5)
- KRT6A (keratin 6A)
- PALM2AKAP2 (PALM2 and AKAP2 fusion)
- CNOT1 (CCR4-NOT transcription complex subunit 1)
- MBNL2 (muscleblind like splicing regulator 2)
- TRPC4AP (transient receptor potential cation channel subfamily C member 4 associated protein)
- RAB1A (RAB1A, member RAS oncogene family)
- DGKH (diacylglycerol kinase eta)
- ANXA1 (annexin A1)
- PPIB (peptidylprolyl isomerase B)
- MECOM (MDS1 and EVI1 complex locus)
- ABL2 (ABL proto-oncogene 2, non-receptor tyrosine kinase)
- PLS3 (plastin 3)
- PRSS23 (serine protease 23)
- ZNF217 (zinc finger protein 217)
- CRACDL (CRACD like)
- FSCN1 (fascin actin-bundling protein 1)
- LMAN1 (lectin, mannose binding 1)
- IRF2BP2 (interferon regulatory factor 2 binding protein 2)
- ATP5F1B (ATP synthase F1 subunit beta)
